A549_Valproic acid sodium salt_10nM_24h
Homo sapiens, Harmonizome dataset Sci-Plex Drug Perturbation Signatures

Valproic acid sodium salt 10nM perturbation in A549 cell line at 24h timepoint (Sci-Plex)

Set type: drug perturbation
Association: gene-drug perturbation associations by differential expression of gene following drug perturbation
Measurement: gene expression by RNA-seq

Increased expression (500):
EIF4G3, SMYD3, PDE4B, IGF1R, IMMP2L, PDE4D, WWOX, TBC1D5, GULP1, NRCAM, KRT18, DST, MYO10, ASAP1, SMG1, TMTC2, PMEPA1, ABCC2, CENPF, PDE3A, GAPDH, DGKG, AKR1C2, RPS6KA3, RAB10,
PKM, SETD2, PHGDH, S100A10, MMAB, CDK6, ZFHX3, ROBO1, DTNB, PBX1, TNS3, OSGIN2, NAMPT, SBF2, GLIS3, UGDH, PDE7B, TFF1, SEPTIN9, TMCC1, GOLGA4, ARHGAP35, SIL1, UBTF, ARL4C,
CDK5RAP2, MAP7, CLASP1, TUBA1B, NEBL, BCL2L1, SHANK2, SLC38A1, MAP4, MKI67, CENPP, RPLP1, SPIDR, CDCA2, AFG2A, AHNAK2, ALDH1A1, PDE1C, PHACTR4, SEMA3C, SIK3, MFF, BICC1, ZNF217, PSPC1,
RAD18, GNPDA1, RABGAP1, KIF14, CYP24A1, CACNA2D1, PPP2R5E, FGFR1, SBNO1, NBAS, NOP58, HMOX1, PIAS1, ANKLE2, STK24, HP1BP3, PCNX2, MIS18BP1, HDAC4, MACROD1, DENND1A, ALDH3A1, NLK, GCLM, FTO,
CLNS1A, BLM, NONO, DCP2, WDPCP, TBCE, SFTPA2, PON2, HEATR6, MAP3K14, SOCS5, TCF7L2, ELF3, FAM168A, NCKAP1, ANXA2, REEP5, MMS22L, MPG, SRBD1, PRP4K, CTCF, MYOF, LITAF, B4GALT5,
CCT7, RNPEP, RPS8, NXN, ZC3H18, PDE10A, BMP6, PTPRM, CUEDC1, ARHGDIA, IMMT, ARL15, PARG, RSPO3, GRB2, GPHN, DIAPH1, PUM1, EVL, RAD51B, SENP5, RBM47, LLGL2, EGFR, CTSD,
CEP128, CPLX2, CNKSR3, VPS72, TXN2, SCD, UBE2O, PTGS2, DOCK7, NSD1, TUFM, CEP350, DDB2, CEP112, AGFG1, CPT1A, KATNIP, CCNJL, MYBBP1A, GRAMD1A, COASY, YAP1, PHF20, NUP153, ANKRD17,
RERE, ETV6, TANGO6, ZNF789, KANK1, CREB1, NPAS2, ATRX, LUZP1, NCAPG2, SRPK2, RPL12, ANXA1, SLIT3, NEDD1, AHI1, PKP4, GPX2, CDKAL1, ANKS1B, ODF2, CENPI, SPNS1, TCF12, TAF2,
SNRPB, PUM3, SLC39A6, MARK2, COPA, PKN2, ERC2, ITPRID2, TRAP1, MYO19, MACF1, GSTCD, KIF2A, IRF2BP2, NUP62, DENR, PTK2, RPL30, SMARCA4, PPP1CA, ABCC6, HJURP, COX5B, SLC45A4, ZFYVE16,
EIF1, LDHA, RBMX, NBEAL1, TMEM131, PLCB1, NEIL3, TRIM56, MYSM1, SMAD3, KANSL1, PHF14, NRIP1, DNM2, SPECC1, CNST, NEO1, TPM3, FLNB, GOT2, RPL37A, BTBD1, ARHGEF3, ZBTB7A, MAPK1,
STXBP4, KYAT1, GPC6, BRIP1, EDN1, GSK3B, CENPE, ANKRD26, POLE, TACC2, PRDX5, SERBP1, KLHDC10, NUP160, HSPH1, HACD3, ARHGAP21, MYL6, ARRB1, MAPKAP1, ROCK1, GCNT2, DESI2, DHX34, G2E3,
CCDC88A, RRP36, NSRP1, RPS28, KRT8, RAB31, PRKACB, SREBF2, SGMS1, FRYL, SLC39A11, H4C3, ARHGEF12, R3HDM1, SLC2A3, BRI3BP, PITPNA, ECT2, PROC, APTX, GSTP1, IER3, BTRC, NKTR, EPN2,
USP49, NFATC2IP, EIF4A1, CCND3, PUS7, NRP2, MAST2, ZNF277, AEBP2, PDE1A, HSPB1, MYO5A, ROCK2, BLTP3B, AZIN1, IER5L, LIMCH1, HS6ST1, STIP1, NR2C1, OPN3, ZNF106, BLTP2, DIS3L2, ATG7,
SREBF1, CARS1, ESYT2, POLA1, SLC3A2, FBXL20, HMOX2, CEP152, PPP2R2C, KLHL5, TMED9, NR6A1, NRDC, EZH2, KMT2A, RASAL2, GTSE1, LRIF1, AURKB, UBE2N, CKAP2, PDSS1, S100A6, PLEKHA5, NCOA3,
PIEZO1, RBMS2, TAOK3, MTRFR, DIP2C, PSME4, PARVB, EIF3A, RC3H1, DDHD1, SLC5A11, CKAP5, PEAK1, RPL4, HNRNPR, NUP54, DCTN4, JARID2, EPDR1, RPL23, ZMYND8, MYL12B, MEIS2, RGS20, EMP2,
EHBP1, KCTD3, APAF1, PDPK1, SF3A2, PTMS, AMBRA1, GTF3C1, DCTN1, TPX2, ACADVL, CLYBL, TFAP4, ERP29, ARHGAP32, CEBPZ, BPNT2, UBR4, EEF1B2, TGFBI, RPL34, SNX4, USP47, MAP2K1, WDR27,
GPR107, RECQL4, SLC16A1, PAFAH1B2, ZBTB4, UBE4B, MARCHF7, COL5A2, PTPN4, RFC2, BAG3, MPZL1, D2HGDH, NXPE3, AKAP1, BARD1, YAF2, DHCR7, USP37, UBE2D2, ENAH, WWC2, MIA2, COPS6, AP4S1,
RALA, MTCL2, EXOC4, CSGALNACT1, SNRPA, ITPR2, ATXN2L, VPS28, PDCD11, CELSR1, RAD52, H1-10, RPL32, TLE5, RTTN, FGD6, SNX29, YWHAE, PPP6R2, PTPRF, ZFP64, SLC7A11, CUX1, ITGB4, JADE2,
TRIM44, TGFB1, DLG1, EBF1, KAT6A, ATAD5, TAF15, RPLP2, LSM14A, CD46, CPEB4, EPB41L4A, COX8A, ZNF280D, MAP4K3, IDI1, TGOLN2, SCLT1, UBE2I, SNRPD3, SYNE2, AGO2, DRAM1, STAMBP, INO80D,
MAGI3, USPL1, KIF2C, CHD4, KPNA3, KATNAL2, TTLL10, RDX, GFRA1, PACS1, CUL2, FRMD5, GOLT1A, TCF20, PPP1R12A, KIDINS220, CCNY, ERBIN, ABTB2, MGST1, TXNDC15, TCAF1, CD151, SNX8, TSPAN4

Decreased expression (500):
ABCC3, MTUS1, RHPN2, TBC1D8, ST6GAL2, SLTM, LPGAT1, SLC12A2, AGR2, MUC5B, GABRB3, CA12, ARHGAP26, CNTNAP3B, CACNA1D, SLC7A5, USP3, NRP1, AKR1C1, AKR1B10, TTC28, HDLBP, PCDH9, FCGBP, KRT81,
GPCPD1, RNF213, NRG1, THSD4, ABCC4, FN1, ETFA, LMNA, ARHGAP5, SQSTM1, MUC5AC, PTPRJ, EPS8, PDE8A, THSD7A, TPM4, PDLIM5, MCU, SERPINE1, EPHX1, TFPI, FAM107B, PDZD8, BAIAP2L1, ANXA4,
JUP, DIAPH2, ARHGEF28, PLCB4, VDAC2, ANK3, ABL2, WASF2, RBM6, DOCK5, TBL1X, GMDS, CP, ABTB3, RAB1A, GFPT1, MAML3, AGAP1, CDC27, ITGAV, IGBP1, NQO1, DSTN, CDK17, KMT2C,
FHIT, ATP2B1, IGF2BP3, GNB5, HIP1, PCYOX1, RPL8, RAP1B, CYB5B, CEMIP2, RNF43, KDELR1, LIPH, MKLN1, CYSTM1, TMED10, GLYR1, LPAR1, MYO1B, TMEM65, NFAT5, MGLL, HERC1, HECTD4, PRPF40A,
IGF2BP2, ATXN1, PDIA4, RPL15, PDS5A, HSP90AA1, SERINC5, KATNBL1, R3HDM2, ENSA, XRN1, ILKAP, TNRC6A, MDM2, BRAF, VPS13B, PTPRA, REEP3, PAPPA, DNM1, YWHAQ, AVPI1, FRS2, KLF3, VSIG10,
CTBP2, CNTN1, POLR2A, VCAN, CNTNAP3, LRRFIP2, ACBD3, CST3, ZNF638, SCAF11, HSPA9, NOSTRIN, AOPEP, MRPS35, DHRS3, ARFGEF1, SH3KBP1, YIPF4, ZNRF3, MYLK, ANTXR1, KHDRBS1, CALD1, NFX1, MLLT3,
TMEM245, CLSTN1, ANKRD30A, PHC3, ATXN2, TNPO1, ANAPC16, ASH1L, PPA2, ARID2, YBX3, KYNU, FOSL1, ZFP36L2, LPP, GPRC5A, PRPF3, REV3L, ZSWIM6, EXT1, NPLOC4, PHF21A, KPNA4, TMEM44, GNAQ,
RETREG3, ZMYM2, CGGBP1, ERGIC3, CNNM1, RARRES1, BAZ2A, RNF130, SLC1A5, PTPRK, SYT17, RPL7L1, CTTN, GPATCH2L, EGLN1, LUC7L, CD109, ZNF33B, GABPB2, SHLD1, DENND4A, TTF1, PCED1B, EIF2AK2, PRAG1,
SEC16A, CORO2A, USP8, MAPK6, ZZZ3, LRP10, CHD9, TPM2, NTRK3, CEACAM6, HSPD1, PLD3, RICTOR, TP53, CSTPP1, SECISBP2L, VPS13C, PSMD5, MISP, CARMIL1, TOP2A, MFSD6, STAT6, GCLC, RBL2,
SERPINA2, UNK, RABEP1, IQCB1, TNFRSF1A, SSH2, KDELR2, SMURF2, ASAP2, DOCK10, OS9, PLS3, AP3B1, EIF3H, CANX, FNBP4, SMAD2, KAT6B, TUBD1, FNDC3A, JMJD1C, SNRPD2, ITGB1, XPO1, BABAM2,
NR1D2, RBM39, EML4, BOD1L1, YWHAZ, FOXP1, PRPF6, PDXK, ALDH7A1, ITGA3, ANKIB1, RAB6A, ZMIZ1, RNF145, SKIL, CSNK2A2, POTEF, SLC9A7, ACTN1, AHCYL1, CAP1, PRKRIP1, TXNRD1, L2HGDH, STRN3,
STK32B, MANBA, ADNP2, ADD3, SIPA1L3, PRKCA, CDK13, KSR1, OSBPL3, IDH1, STRBP, SESTD1, GCFC2, NTN4, WIPF1, ZBTB20, HIBCH, CLOCK, TLE1, FOCAD, HEATR5B, N4BP2L2, ANKRD28, PPFIA1, BASP1,
TCP11L1, IQCJ-SCHIP1, TRAF3, TPCN1, SCAMP2, PHYKPL, LCOR, VIM, RPS11, CCDC47, CCDC138, PSMF1, RNF103-CHMP3, EML2, SLC47A1, ETNK1, FOXK1, POLG2, ICE1, WSB1, MYO1E, SLC22A3, SCMH1, TRAPPC10, SETDB1,
SKAP2, TJP1, PCBD2, RNASE1, PLCH1, WDFY1, HAVCR1, WWC1, KIAA1958, ATP5MC2, MAP4K5, RXYLT1, EFNA5, VPS8, DROSHA, AHNAK, HLA-E, CCDC57, RPS3, AP1G1, SPG11, KATNAL1, KDM6A, CREB3L2, PCGF6,
TMED3, NHS, MAGT1, DDX1, MLPH, PNKP, TCP1, SLC2A13, BRWD1, TRRAP, CYRIB, MSI2, VAPA, POFUT1, PCM1, FAM114A1, XPO6, GON4L, ZFAND6, RPL29, WDSUB1, STOX2, NR4A2, ST3GAL1, UNC13B,
LIN9, RAN, FBXO16, ATOSA, FLVCR1, CDH2, YY1AP1, NAT10, GNE, ZNF573, ADCY9, HNRNPA2B1, BNIP2, ZNF518A, PSD3, EXOC6, LHFPL2, CORO1C, UBXN7, KDM5A, TRAM1, GCN1, MDN1, ATIC, PISD,
DCTN2, FEZ2, PER2, KMT5B, ARF4, RBFOX2, PTOV1, FA2H, SPG7, KIAA0319, RPSA, FKBP5, SSR4, SLC23A1, CTPS2, LETMD1, ZCCHC7, HACE1, PLCXD3, LARS1, CAMK1D, NR3C1, STK40, NUMB, AXL,
NCOA7, NR2C2, UBAP2, RAPGEF1, EPB41, CASC3, RAB7A, CDK19, MZF1, PCGF5, FAM120B, SFI1, ITPRIPL2, TOP6BL, SYNGAP1, GDI2, SF3B1, ATP6AP2, GALNT10, DLGAP4, ITGB5, GSPT1, ATXN7, TMEM161B, INTS2,
CEP170, EIF3B, SEC23IP, TRNP1, PLEKHA1, APP, ORC3, NFIA, ANXA7, AREL1, SUPT5H, OGG1, KIRREL1, MFSD12, CTNNA1, CNOT12, LAMC1, MYH9, HSPA4L, PSMD12, TTC17, USP36, TMX2, MSH3, AGGF1,
STXBP5, RHOF, S100A4, LRPPRC, PCNX1, VRK2, PHB2, DDX59, TRERF1, WNK1, PIGL, PALLD, RNF149, SERF2, MYADM, ARPC2, ALPK2, VCP, YIPF5, TBCK, SFPQ, ZNF292, UBC, SKP1, RALGPS1
